BRD-K41731458_-666_A375_6.0_h_10.0_um
Homo sapiens, Harmonizome dataset LINCS L1000 CMAP Signatures of Differentially Expressed Genes for Small Molecules

Set type: small molecule perturbation
Association: gene-small molecule associations by differential expression of gene following small molecule perturbation
Measurement: gene expression by L1000 assay

Increased expression (68):
CDC42EP3, TRIB3, DDX17, JCHAIN, MAP7, CLDN3, TSPAN12, PNKP, CTH, PDGFD, IGHM, 1060P11.3, FAM3C, PCK2, HMOX1, DDIT4, TMEM176B, MTSS1, MYC, RNASE4, DEPP1, LTBP2, TMSB15A, KDM5B, DIPK1A,
P4HTM, ARF1, ASNS, ID4, EMX2, CELF2, SLC7A11, SELENOP, CD36, TXNIP, DSP, IGL, HILPDA, HOPX, PLA2G2A, IKZF1, CCDC86, ZNF83, MYO1D, HSP90B1, RAB11FIP2, CD55, GSTT1, PLXND1, ASS1,
ABCG1, CHI3L1, SHMT2, PTGS2, ENPP2, FMOD, WARS1, GSE1, PLPP3, FOLR1, EGFR, CREB3L2, RGCC, ACKR3, RHOBTB3, CA1, MARCHF6, ENO1

Decreased expression (58):
- ACACB (acetyl-CoA carboxylase beta)
- AKR1B10 (aldo-keto reductase family 1 member B10)
- ALDH1A3 (aldehyde dehydrogenase 1 family member A3)
- ANXA3 (annexin A3)
- AQP3 (aquaporin 3 (Gill blood group))
- ASPH (aspartate beta-hydroxylase)
- ATF5 (activating transcription factor 5)
- BAG3 (BAG cochaperone 3)
- CAV1 (caveolin 1)
- CAV2 (caveolin 2)
- CCNF (cyclin F)
- CD24 (CD24 molecule)
- CHGB (chromogranin B)
- COL5A1 (collagen type V alpha 1 chain)
- CSGALNACT1 (chondroitin sulfate N-acetylgalactosaminyltransferase 1)
- CYP1B1 (cytochrome P450 family 1 subfamily B member 1)
- DLD (dihydrolipoamide dehydrogenase)
- DNTT (DNA nucleotidylexotransferase)
- EBP (EBP cholestenol delta-isomerase)
- ECM1 (extracellular matrix protein 1)
- FABP4 (fatty acid binding protein 4)
- FXYD2 (FXYD domain containing ion transport regulator 2)
- G0S2 (G0/G1 switch 2)
- GNG11 (G protein subunit gamma 11)
- GOLGA8B (golgin A8 family member B)
- GRB14 (growth factor receptor bound protein 14)
- HMGCS1 (3-hydroxy-3-methylglutaryl-CoA synthase 1)
- IDI1 (isopentenyl-diphosphate delta isomerase 1)
- KIAA0485
- KRT14 (keratin 14)
- LAMB1 (laminin subunit beta 1)
- LDLR (low density lipoprotein receptor)
- LTB (lymphotoxin beta)
- LTF (lactotransferrin)
- MOK (MOK protein kinase)
- MRPS16 (mitochondrial ribosomal protein S16)
- NAA38 (N-alpha-acetyltransferase 38, NatC auxiliary subunit)
- NAT1 (N-acetyltransferase 1)
- NEU1 (neuraminidase 1)
- NPY (neuropeptide Y)
- PIK3C2B (phosphatidylinositol-4-phosphate 3-kinase catalytic subunit type 2 beta)
- PSMB8 (proteasome 20S subunit beta 8)
- RFX5 (regulatory factor X5)
- ROBO1 (roundabout guidance receptor 1)
- S100A7 (S100 calcium binding protein A7)
- S100A8 (S100 calcium binding protein A8)
- SC5D (sterol-C5-desaturase)
- SCAND1 (SCAN domain containing 1)
- SCML1 (Scm polycomb group protein like 1)
- SH3TC1 (SH3 domain and tetratricopeptide repeats 1)
- SRSF6 (serine and arginine rich splicing factor 6)
- SYNM (synemin)
- TCN1 (transcobalamin 1)
- TFPI2 (tissue factor pathway inhibitor 2)
- TKTL1 (transketolase like 1)
- TSPYL5 (TSPY like 5)
- WASHC4 (WASH complex subunit 4)
- ZNF423 (zinc finger protein 423)
